Gene set: CPC019 MCF7 24H-BRD-K07005393-10.0
Species: Homo sapiens
Database: Enrichr library LINCS L1000 Chem Pert
Set type: genes differentially expressed after treatment with a drug or compound
Resource: https://clue.io/

Up-regulated or higher (182):
AASS, ABCA5, ABCA6, ABCF2, ABI2, ADAR, ADARB1, ADCYAP1, ADH5, AGPAT2, AGRN, AKR1C2, AKR1C3, AKT3, ALPG, ALPK3, ANGPT2, ANK1, APOE, ARHGAP11A, ARHGAP12, ARHGAP19, ARHGAP22, ARHGAP33, ARID4B,
ATF2, ATP6V0A1, ATP6V0E1, ATXN2L, BAX, BMAL1, BMP3, BRD3OS, CACYBP, CAPRIN1, CARD10, CAV1, CBLL1, CCDC144A, CCNA2, CCR1, CDC20, CEP85, CFH, CHN2, CLEC4A, CLEC7A, CLN8, CMAS, CNDP2,
COLGALT2, COMT, COPS7B, COTL1, CPD, CREB1, CRYGB, CRYGC, CUL4B, CXCR6, CYLD, DBP, DCAF11, DCK, DDX31, DHRS2, DICER1, DKFZP434A062, DLEC1, DNMT3L, DPM2, DPT, DSG2, DTNA, DTX2,
DUSP22, DYNC1LI2, ECHDC2, EI24, EIF5A, EPN2, EPS15L1, ETF1, FBXO24, FERMT2, FIS1, FSHB, GALR2, GAPDH, GART, GFAP, GHR, GK, GPD2, GTPBP8, H2AX, H2BC21, H2BC8, HAVCR1, HBB,
HIC2, HOXB8, HSP90B1, ICAM3, ID4, IDUA, IGF1R, IL16, IL17RC, IL1R2, IL22RA1, IL25, IL27RA, IMPG1, INO80B, INSL6, INVS, IPO7, IQGAP1, ITGAV, KCNA3, KCNK10, KCNK5, KCTD14, KDM4B,
KDM4C, LDB1, LHX1, LIG3, LINC00574, LSM14A, LST1, MARS1, NALF2, NEU2, NOTCH1, NPAS1, NPTN, NR0B1, NR0B2, NR3C1, NRF1, NTRK2, NUBPL, NUSAP1, NVL, OSBPL7, PACRG, PDK3, PECR,
PIN1P1, PKP3, PLS1, PMM2, PRKCI, PROM1, PRPH, PTK2B, RABL6, RBM6, RELB, RNF34, SGF29, SHC1, SNX6, SPACA9, SPP1, SRCAP, STX1A, SYTL2, TADA3, TATDN2, TBC1D9, TM4SF1, TMEM156,
TRIM13, TRIM2, UGT8, VPS26C, YME1L1, ZWILCH, ZWINT

Down-regulated or lower (106):
ACTR5, ADAM3A, ADAM5, ADGRA2, ADGRE3, AGTR2, ALAD, ALOX12, ALOX12B, AMD1, AMH, ANKHD1, ANKRD36BP2, ANXA2, ANXA3, ANXA5, APOA1, APP, ARL1, ARRB2, ARSB, ASB1, ASGR1, ASGR2, ASNS,
ATOX1, ATP2C1, ATP6V1D, ATP8B4, ATRN, BCL2, BCL6, BGN, C7, C8orf44, CABIN1, CACNG2, CCNC, CD47, CDHR5, CHI3L1, CHRNA4, CNOT4, COA1, COX5B, CYP2C9, DAXX, DCAKD, DDOST, DDX19A,
DEGS1, DENND6B, DIPK2B, DLG1, DNAAF2, DPP6, DUSP4, EED, EIF2B1, EIF4EBP1, EPHA3, F2R, FERMT2, FOLH1, FTCD, FUT2, FXYD3, GABRG2, GAS7, GAST, GDF2, GFI1B, GIP, GMIP, GPX7,
GUCA2B, GUCY1A2, H2AC6, H2BC9, HROB, IKBKE, IL1B, JMJD6, KHDC4, LAGE3, MRPL19, MYL9, MYO1F, NRG1, PAFAH1B3, PCM1, PTPN21, RALA, RFX5, RPN1, RPS6, SACK1E, SATB1, STAT5B, TENT5A,
TGFBR2, TIMM17B, TXNL4B, ZC2HC1C, ZSCAN12, ZSCAN16
